Gene set: CRCGN015_MCF10A.WT.HP_24H:F05
Species: Homo sapiens
Database: Harmonizome dataset Carcinogenome Chemical Perturbation Carcinogenicity Signatures
Description: BRD-K63993117 34.16 um perturbation at 24 h in MCF10A.WT.HP (Carcinogenome)
Set type: small molecule perturbation
Association: gene-small molecule perturbation associations by differential expression of gene following small molecule perturbation
Measurement: gene expression by L1000 assay

Increased expression (11):
SNAP25, WIF1, PDIA5, PPP1R13B, TPD52L2, CERK, MSRA, STMN2, LSR, NSG2, AGR2

Decreased expression (18):
- PGAM4 (phosphoglycerate mutase family member 4)
- ADH5 (alcohol dehydrogenase 5 (class III), chi polypeptide)
- PIK3C2B (phosphatidylinositol-4-phosphate 3-kinase catalytic subunit type 2 beta)
- SGK1 (serum/glucocorticoid regulated kinase 1)
- S100A8 (S100 calcium binding protein A8)
- ADH7 (alcohol dehydrogenase 7 (class IV), mu or sigma polypeptide)
- UGT1A10 (UDP glucuronosyltransferase family 1 member A10)
- COPS7A (COP9 signalosome subunit 7A)
- GPR87 (G protein-coupled receptor 87)
- GDF15 (growth differentiation factor 15)
- ROS1 (ROS proto-oncogene 1, receptor tyrosine kinase)
- IL23A (interleukin 23 subunit alpha)
- UPK2 (uroplakin 2)
- PADI3 (peptidyl arginine deiminase 3)
- CBR3 (carbonyl reductase 3)
- ZBTB5 (zinc finger and BTB domain containing 5)
- CCDC88C (coiled-coil and HOOK domain protein 88C)
- KERA (keratocan)
